Organism: Homo sapiens
Source: Enrichr library LINCS L1000 Chem Pert
Set type: genes differentially expressed after treatment with a drug or compound
Resource: https://clue.io/

Up-regulated or higher (120):
AASS ABCA4 ABCC6 ACVR1 ADAMTS7 ADCY2 ADH1B ADH5 AKT1 ANXA4 AP3D1 APC APC2 ARHGAP19 ARHGAP22 ARMH3 ASMTL ASPH ATP11A ATXN10 ATXN3 BCLAF1 BIRC2 BLK BRAP
BRD4 BTBD7 C11orf71 C19orf53 CACNG4 CACNG5 CBX8 CCDC144A CCDC59 CCR9 CD300A CD44 CDKN2D CEP57 CEP76 CETN1 CGREF1 COL4A1 COLGALT2 CPD CPSF6 CYLD DGCR11 DHRS7 DUSP14
ECEL1 EPM2A EPS8L2 ERAL1 EXOSC9 FAIM FAM135A FBXL12 FCGR3B FLJ42627 FOXC2 FOXG1 GADD45B GHR GNAZ GP6 GPATCH1 GREM1 GRIN2D GRN GTF2H3 GTPBP1 GYPA H2BC8 H4C4
HDGFL3 HGD HLA-DRA HOMER2 HS3ST3A1 IFT122 ITPR1 JPT2 KCNJ3 KIF2C KIR2DS5 KLHL21 LIMS1 MAP2K2 MCM3 MPC2 NBR1 NCR3 NKAPD1 NOS3 NOSIP OLFML2B PAX4 PLCE1 PLS1
PPIL2 PPP1R17 PRCP PSMB8 PTN RC3H2 RHOV RNASET2 SIRT3 STIMATE TANK TBXA2R TCP11L1 TIMCC TLCD3A TMPRSS11D TRIM13 UGT8 UTP14A ZC3H7B

Down-regulated or lower (65):
- ACO2 (aconitase 2)
- ACOT7 (acyl-CoA thioesterase 7)
- AFF1 (ALF transcription elongation factor 1)
- AGPAT3 (1-acylglycerol-3-phosphate O-acyltransferase 3)
- AGPAT4 (1-acylglycerol-3-phosphate O-acyltransferase 4)
- ALDOA (aldolase, fructose-bisphosphate A)
- ANKRD12 (ankyrin repeat domain 12)
- APBA2 (amyloid beta precursor protein binding family A member 2)
- API5 (apoptosis inhibitor 5)
- APRT (adenine phosphoribosyltransferase)
- ARHGAP28 (Rho GTPase activating protein 28)
- ATP6V0A1 (ATPase H+ transporting V0 subunit a1)
- BAX (BCL2 associated X, apoptosis regulator)
- BNC2 (basonuclin zinc finger protein 2)
- BTF3P11 (basic transcription factor 3 pseudogene 11)
- CAMSAP2 (calmodulin regulated spectrin associated protein family member 2)
- CAPZA2 (capping actin protein of muscle Z-line subunit alpha 2)
- CD81 (CD81 molecule)
- CDC14B (cell division cycle 14B)
- CLCA2 (chloride channel accessory 2)
- CLEC1B (C-type lectin domain family 1 member B)
- CLN3 (CLN3 lysosomal/endosomal transmembrane protein, battenin)
- CMAS (cytidine monophosphate N-acetylneuraminic acid synthetase)
- COPS7B (COP9 signalosome subunit 7B)
- COPS8 (COP9 signalosome subunit 8)
- COPZ1 (coat protein complex I subunit zeta 1)
- COX7A2 (cytochrome c oxidase subunit 7A2)
- COX7B (cytochrome c oxidase subunit 7B)
- CPNE6 (copine 6)
- CTDP1 (CTD phosphatase 1)
- CTRB2 (chymotrypsinogen B2)
- CYSLTR2 (cysteinyl leukotriene receptor 2)
- DKC1 (dyskerin pseudouridine synthase 1)
- DNASE1L1 (deoxyribonuclease 1 like 1)
- EID1 (EP300 interacting inhibitor of differentiation 1)
- ENPP1 (ectonucleotide pyrophosphatase/phosphodiesterase 1)
- FERMT2 (FERM domain containing kindlin 2)
- FKBP4 (FKBP prolyl isomerase 4)
- GP9 (glycoprotein IX platelet)
- GRM4 (glutamate metabotropic receptor 4)
- H2AC8 (H2A clustered histone 8)
- HAX1 (HCLS1 associated protein X-1)
- INHBE (inhibin subunit beta E)
- INPP1 (inositol polyphosphate-1-phosphatase)
- ITIH4 (inter-alpha-trypsin inhibitor heavy chain 4)
- KCND3 (potassium voltage-gated channel subfamily D member 3)
- LAMB4 (laminin subunit beta 4)
- LHCGR (luteinizing hormone/choriogonadotropin receptor)
- LINC01565 (long independently transcribed non-coding RNA 1565)
- MELK (maternal embryonic leucine zipper kinase)
- NHLRC2 (NHL repeat containing 2)
- NPM1 (nucleophosmin 1)
- NR2E3 (nuclear receptor subfamily 2 group E member 3)
- NUS1P3 (NUS1 pseudogene 3)
- OR10J1 (olfactory receptor family 10 subfamily J member 1)
- OXCT1 (3-oxoacid CoA-transferase 1)
- PHC1 (polyhomeotic homolog 1)
- PRKCI (protein kinase C iota)
- PVALB (parvalbumin)
- PVR (PVR cell adhesion molecule)
- RECK (reversion inducing cysteine rich protein with kazal motifs)
- TMT1A (thiol methyltransferase 1A)
- UBE2L6 (ubiquitin conjugating enzyme E2 L6)
- XBP1 (X-box binding protein 1)
- ZWILCH (zwilch kinetochore protein)

Gene set: CPC008 HCC515 6H-vu0418934-2-10.0
